Set: CPC014 MCF7 24H-BRD-A60245366-10.0
Species: Homo sapiens
Database: Enrichr library LINCS L1000 Chem Pert
Set type: genes differentially expressed after treatment with a drug or compound
Resource: https://clue.io/

Up-regulated or higher (123):
- ACAA2 (acetyl-CoA acyltransferase 2)
- ADGRE5 (adhesion G protein-coupled receptor E5)
- ANGPT2 (angiopoietin 2)
- APOA1 (apolipoprotein A1)
- ARHGAP19 (Rho GTPase activating protein 19)
- ARHGAP22 (Rho GTPase activating protein 22)
- ASAP2 (ArfGAP with SH3 domain, ankyrin repeat and PH domain 2)
- ATN1 (atrophin 1)
- ATP6V0A1 (ATPase H+ transporting V0 subunit a1)
- CARD8 (caspase recruitment domain family member 8)
- CCL17 (C-C motif chemokine ligand 17)
- CDK10 (cyclin dependent kinase 10)
- CEP68 (centrosomal protein 68)
- CLU (clusterin)
- CNOT6 (CCR4-NOT transcription complex subunit 6)
- CNPPD1 (cyclin Pas1/PHO80 domain containing 1)
- COCH (cochlin)
- COMMD8 (COMM domain containing 8)
- COPS7B (COP9 signalosome subunit 7B)
- COPZ1 (coat protein complex I subunit zeta 1)
- CPD (carboxypeptidase D)
- CRIPT (CXXC repeat containing interactor of PDZ3 domain)
- CYP1A2 (cytochrome P450 family 1 subfamily A member 2)
- CYP2E1 (cytochrome P450 family 2 subfamily E member 1)
- DKFZP434A062 (uncharacterized LOC26102)
- DTNA (dystrobrevin alpha)
- DTX2 (deltex E3 ubiquitin ligase 2)
- EAF2 (ELL associated factor 2)
- ECPAS (Ecm29 proteasome adaptor and scaffold)
- EIF3J (eukaryotic translation initiation factor 3 subunit J)
- ENSA (endosulfine alpha)
- EPS8L2 (EPS8 signaling adaptor L2)
- ETF1 (eukaryotic translation termination factor 1)
- GATA2 (GATA binding protein 2)
- GTF2H2B (general transcription factor IIH subunit 2B (pseudogene))
- GYG2 (glycogenin 2)
- H2BC8 (H2B clustered histone 8)
- HACL2 (2-hydroxyacyl-CoA lyase 2)
- HAVCR1 (hepatitis A virus cellular receptor 1)
- HAX1 (HCLS1 associated protein X-1)
- HBB (hemoglobin subunit beta)
- HNRNPA3 (heterogeneous nuclear ribonucleoprotein A3)
- HTR2C (5-hydroxytryptamine receptor 2C)
- HTR3A (5-hydroxytryptamine receptor 3A)
- HUNK (hormonally up-regulated Neu-associated kinase)
- HUS1 (HUS1 checkpoint clamp component)
- ID4 (inhibitor of DNA binding 4)
- IDH3A (isocitrate dehydrogenase (NAD(+)) 3 catalytic subunit alpha)
- IDH3B (isocitrate dehydrogenase (NAD(+)) 3 non-catalytic subunit beta)
- IDH3G (isocitrate dehydrogenase (NAD(+)) 3 non-catalytic subunit gamma)
- IGF2R (insulin like growth factor 2 receptor)
- IL22RA1 (interleukin 22 receptor subunit alpha 1)
- IMPG1 (interphotoreceptor matrix proteoglycan 1)
- INO80B (INO80 complex subunit B)
- ITCH (itchy E3 ubiquitin protein ligase)
- ITGA2B (integrin subunit alpha 2b)
- ITPR1 (inositol 1,4,5-trisphosphate receptor type 1)
- KCNMA1 (potassium calcium-activated channel subfamily M alpha 1)
- KCTD7 (potassium channel tetramerization domain containing 7)
- KDM4A (lysine demethylase 4A)
- KNL1 (kinetochore scaffold 1)
- LDLRAP1 (low density lipoprotein receptor adaptor protein 1)
- LIMCH1 (LIM and calponin homology domains 1)
- LIMK2 (LIM domain kinase 2)
- LMF2 (lipase maturation factor 2)
- LRTM1 (leucine rich repeat transmembrane protein 1)
- MAP2K2 (mitogen-activated protein kinase kinase 2)
- MAP4K5 (mitogen-activated protein kinase kinase kinase kinase 5)
- MEIS3P1 (Meis homeobox 3 pseudogene 1)
- MIA2 (MIA SH3 domain ER export factor 2)
- MSX1 (msh homeobox 1)
- MT1G (metallothionein 1G)
- MTCL1 (microtubule crosslinking factor 1)
- MVB12B (multivesicular body subunit 12B)
- MVP (major vault protein)
- NBR1 (NBR1 autophagy cargo receptor)
- NCR3 (natural cytotoxicity triggering receptor 3)
- NEU2 (neuraminidase 2)
- NOP14-AS1 (NOP14 antisense RNA 1)
- NPR2 (natriuretic peptide receptor 2)
- NR0B2 (nuclear receptor subfamily 0 group B member 2)
- NR3C1 (nuclear receptor subfamily 3 group C member 1)
- NRP1 (neuropilin 1)
- NTRK2 (neurotrophic receptor tyrosine kinase 2)
- OSBPL7 (oxysterol binding protein like 7)
- P2RY2 (purinergic receptor P2Y2)
- PBX1 (PBX homeobox 1)
- PCMT1 (protein-L-isoaspartate (D-aspartate) O-methyltransferase)
- PKP3 (plakophilin 3)
- PLCE1 (phospholipase C epsilon 1)
- PLEKHH3 (pleckstrin homology, MyTH4 and FERM domain containing H3)
- PLPBP (pyridoxal phosphate binding protein)
- PMEPA1 (prostate transmembrane protein, androgen induced 1)
- PNOC (prepronociceptin)
- PPFIBP1 (PPFIB scaffold protein 1)
- PPFIBP2 (PPFIB scaffold protein 2)
- PPIA (peptidylprolyl isomerase A)
- PPP1R9A (protein phosphatase 1 regulatory subunit 9A)
- PPP2R5D (protein phosphatase 2 regulatory subunit B'delta)
- PRG4 (proteoglycan 4)
- PRPF18 (pre-mRNA processing factor 18)
- PTMA (prothymosin alpha)
- PUF60 (poly(U) binding splicing factor 60)
- RADX (RPA1 related single stranded DNA binding protein, X-linked)
- RBCK1 (RANBP2-type and C3HC4-type zinc finger containing 1)
- RENBP (renin binding protein)
- RPAIN (RPA interacting protein)
- SDC1 (syndecan 1)
- SPIDR (scaffold protein involved in DNA repair)
- SS18 (SS18 subunit of BAF chromatin remodeling complex)
- SYNRG (synergin gamma)
- TALDO1 (transaldolase 1)
- TANC2 (tetratricopeptide repeat, ankyrin repeat and coiled-coil containing 2)
- TBC1D1 (TBC1 domain family member 1)
- TCP10L (t-complex 10 like)
- TEAD3 (TEA domain transcription factor 3)
- TGFB2 (transforming growth factor beta 2)
- TMEM62 (transmembrane protein 62)
- ULK2 (unc-51 like autophagy activating kinase 2)
- WFDC8 (WAP four-disulfide core domain 8)
- ZFAND5 (zinc finger AN1-type containing 5)
- ZNF329 (zinc finger protein 329)
- ZNF512B (zinc finger protein 512B)

Down-regulated or lower (149):
CACNB3 GATA3 RAB3GAP1 DSCR4 ANKRD36BP2 USP14 XPNPEP3 CAPNS1 ABO TBC1D31 GNG11 DECR1 MNAT1 FBRS ABLIM1 ARHGAP25 ANXA11 FUBP1 EGR4 TMCO1 CAPRIN1 TMEM97 DAXX HROB BLK
NUP93 CA12 IGFBP3 CTNND1 CALCRL COASY ATP4A AGRP ATP6V1D ADGRG3 CENPM ARAP2 ADRA1A BDKRB1 CDC42BPA ASB1 ZNF586 ASAH1 CASKIN2 APOC4 SQOR GTF3C2 CD47 PHGDH CEP112
ASMT EXOSC2 BAD ACTG1 TIMP2 GPX7 CHMP6 ERAP1 STAT5B JADE2 ARFIP2 HAGH GFI1B CALML5 BABAM2 ANXA5 UBE2J1 SGCB CSTF2T FXR1 ANKRD55 CACNA2D1 QTMAN CASP3 ARG2
BASP1 AIPL1 ESRRA NUSAP1 ARHGAP28 METRN ADCY10 CCL5 FAM13A COPB2 FOS CACNA1I GGTLC2 DHRS2 NNT DENND3 BRCA2 ACAT1 EEF1D DEGS1 SLC25A14 CD3G AAK1 LINC00597 CYP20A1
HTR3B ELF5 CD86 CENPN CAT ANKRD10 DSP ACTC1 FAM193A OXA1L LIPA FBXW7 ASH1L GFER INPP1 CCL18 BMAL2 FTCD RTL10 PRB1 JMJD6 GPRC5B CHD3 FGFR2 DNAJA3
GNPDA1 RAB27A ASGR2 DUS2 CCHCR1 ARIH2 ZSCAN12 DSCC1 MYL9 DYNLL1 HADHB CEP135 ATXN7L1 ATPAF2 CISD1 ISOC1 EHMT1 EDNRB ACRV1 HIKESHI DDX19A ADCK2 DNAH17 ESR1
